Gene list: BRD-K20755323_-666_HEPG2_6.0_h_10.0_um
Species: Homo sapiens
Database: Harmonizome dataset LINCS L1000 CMAP Signatures of Differentially Expressed Genes for Small Molecules
Set type: small molecule perturbation
Association: gene-small molecule associations by differential expression of gene following small molecule perturbation
Measurement: gene expression by L1000 assay

Increased expression (54):
EGR1 SIK1 PHLDA2 DEPP1 PDGFA CEACAM1 CXCL13 MT1H LRP8 CXCL8 HES1 ATF3 FOSL1 CD9 KDM3A CD55 DDIT4 SLC2A3 DUSP5 SERPINE1 MT1G DDIT3 HERPUD1 HMOX1 1060P11.3
SAT1 SQSTM1 RND3 FST ASNS F2RL1 IER3 BTG2 CRISPLD2 CHIC2 MAGEA4 TGIF1 MAGEA3 SELENOP IFI16 UAP1 MAP1B GCLM NQO1 INHBB MAGEA6 KLF9 FTH1 ID3 GBP2
F11R TFAP2B KRT19 SLC7A1

Decreased expression (30):
- CIAPIN1 (cytokine induced apoptosis inhibitor 1)
- TFPI2 (tissue factor pathway inhibitor 2)
- GATM (glycine amidinotransferase)
- SLC4A4 (solute carrier family 4 member 4)
- TSPAN13 (tetraspanin 13)
- THAP11 (THAP domain containing 11)
- HOXC6 (homeobox C6)
- ACSL1 (acyl-CoA synthetase long chain family member 1)
- MAPKAPK3 (MAPK activated protein kinase 3)
- KIF20A (kinesin family member 20A)
- GJA1 (gap junction protein alpha 1)
- FLRT3 (fibronectin leucine rich transmembrane protein 3)
- PDZK1 (PDZ domain containing 1)
- TPPP3 (tubulin polymerization promoting protein family member 3)
- EPB41L2 (erythrocyte membrane protein band 4.1 like 2)
- PAPSS2 (3'-phosphoadenosine 5'-phosphosulfate synthase 2)
- TMSB15A (thymosin beta 15A)
- ZDHHC11 (zDHHC palmitoyltransferase 11)
- HSPB8 (heat shock protein family B (small) member 8)
- TRIL (TLR4 interactor with leucine rich repeats)
- NR2F2 (nuclear receptor subfamily 2 group F member 2)
- FHL1 (four and a half LIM domains 1)
- NHERF1 (NHERF family PDZ scaffold protein 1)
- H1-10 (H1.10 linker histone)
- PDZK1IP1 (PDZK1 interacting protein 1)
- GUCY1B1 (guanylate cyclase 1 soluble subunit beta 1)
- SLC3A1 (solute carrier family 3 member 1)
- PLK1 (polo like kinase 1)
- GALNT11 (polypeptide N-acetylgalactosaminyltransferase 11)
- IMPA2 (inositol monophosphatase 2)
